# CPC006 HT115 6H-BRD-K86574132-48.0

Organism: Homo sapiens
Source: Enrichr library LINCS L1000 Chem Pert
Set type: genes differentially expressed after treatment with a drug or compound
Resource: https://clue.io/

Up-regulated or higher (84):
ZNHIT2, LHX1, APMAP, TMCO1, CEBPZ, CIB2, ASMT, GRIN1, CILP, BTD, ETS1, KCNQ1, IL6ST, CDH3, PHKA1, DBH, ASRGL1, ARSD, APOOL, AQP1, ELK4, CMAS, P2RY13, ECPAS, PRPF18,
H4C4, ATP6V0A1, CNOT7, OGFRL1, HLA-DRA, AASS, EPOR, BICD2, AHCYL2, CLBA1, CNTNAP2, NSMCE4A, COMMD8, FRMPD4, DDB1, CANX, INPP5B, ENTPD4, COPS7B, CAD, ADH5, SLC27A3, PPP1R14B, COPS8, MOG,
CELSR1, NPHP4, BAX, DYNLT3, GBE1, KLF9, CDC14B, CCZ1, NCK2, SYNGR3, CCT8L2, DSP, GPER1, CYLD, ERAP1, JAG2, DYNC1LI2, IGHM, APLNR, ZNF783, EIF1AX, ZKSCAN5, CTNNAL1, SGSH, CTSE,
RRP12, CPD, NR3C1, NR4A3, RELB, UCP3, STK39, TAF6, FLJ42627

Down-regulated or lower (66):
- MIS18A (MIS18 kinetochore protein A)
- PTPRF (protein tyrosine phosphatase receptor type F)
- NTRK2 (neurotrophic receptor tyrosine kinase 2)
- FTSJ1 (FtsJ RNA 2'-O-methyltransferase 1)
- ARHGEF7 (Rho guanine nucleotide exchange factor 7)
- AP1M2 (adaptor related protein complex 1 subunit mu 2)
- MAP3K3 (mitogen-activated protein kinase kinase kinase 3)
- KAZN (kazrin, periplakin interacting protein)
- CLDN7 (claudin 7)
- CIB2 (calcium and integrin binding family member 2)
- APOA1 (apolipoprotein A1)
- GREM2 (gremlin 2, DAN family BMP antagonist)
- PTPN21 (protein tyrosine phosphatase non-receptor type 21)
- CLIP1 (CAP-Gly domain containing linker protein 1)
- BAZ2A (bromodomain adjacent to zinc finger domain 2A)
- HLF (HLF transcription factor, PAR bZIP family member)
- AQP1 (aquaporin 1 (Colton blood group))
- POU5F1P4 (POU class 5 homeobox 1 pseudogene 4)
- ABL1 (ABL proto-oncogene 1, non-receptor tyrosine kinase)
- AREG (amphiregulin)
- DOCK6 (dedicator of cytokinesis 6)
- ATP2A3 (ATPase sarcoplasmic/endoplasmic reticulum Ca2+ transporting 3)
- CEP135 (centrosomal protein 135)
- APEH (acylaminoacyl-peptide hydrolase)
- COX7C (cytochrome c oxidase subunit 7C)
- ASGR1 (asialoglycoprotein receptor 1)
- SCRN1 (secernin 1)
- CPA2 (carboxypeptidase A2)
- QTGAL (queuosine-tRNA galactosyltransferase)
- ADAM17 (ADAM metallopeptidase domain 17)
- KIF1B (kinesin family member 1B)
- RPP38 (ribonuclease P/MRP subunit p38)
- GAPDH (glyceraldehyde-3-phosphate dehydrogenase)
- CLEC7A (C-type lectin domain containing 7A)
- CACNA1I (calcium voltage-gated channel subunit alpha1 I)
- BCAR3 (BCAR3 adaptor protein, NSP family member)
- ADK (adenosine kinase)
- FAM234B (family with sequence similarity 234 member B)
- CAPN10 (calpain 10)
- ZNF83 (zinc finger protein 83)
- BCR (BCR activator of RhoGEF and GTPase)
- ATN1 (atrophin 1)
- RENBP (renin binding protein)
- LOX (lysyl oxidase)
- IFNA2 (interferon alpha 2)
- BMP8A (bone morphogenetic protein 8a)
- ANKRD36BP2 (ankyrin repeat domain 36B pseudogene 2)
- FBLN1 (fibulin 1)
- CLCNKB (chloride voltage-gated channel Kb)
- GOLGB1 (golgin B1)
- NRP1 (neuropilin 1)
- RB1 (RB transcriptional corepressor 1)
- ATP6V1E1 (ATPase H+ transporting V1 subunit E1)
- KLC2 (kinesin light chain 2)
- PRB1 (proline rich protein BstNI subfamily 1)
- HLTF (helicase like transcription factor)
- RECK (reversion inducing cysteine rich protein with kazal motifs)
- LOC644450
- CES2 (carboxylesterase 2)
- GTF2E2 (general transcription factor IIE subunit 2)
- BBIP1 (BBSome interacting protein 1)
- DEPDC1 (DEP domain containing 1)
- AQP9 (aquaporin 9)
- ZNF821 (zinc finger protein 821)
- BIRC5 (baculoviral IAP repeat containing 5)
- ITGA2B (integrin subunit alpha 2b)
